# LJP006 MDAMB231 3H-radicicol-1.11

Organism: Homo sapiens
Source: Enrichr library LINCS L1000 Chem Pert
Set type: genes differentially expressed after treatment with a drug or compound
Resource: https://clue.io/

Up-regulated or higher (29):
- AGR2 (anterior gradient 2, protein disulphide isomerase family member)
- AKR1C1 (aldo-keto reductase family 1 member C1)
- AKR1C2 (aldo-keto reductase family 1 member C2)
- ALDH3A1 (aldehyde dehydrogenase 3 family member A1)
- BAG3 (BAG cochaperone 3)
- CREB1 (cAMP responsive element binding protein 1)
- CXCL8 (C-X-C motif chemokine ligand 8)
- CYBA (cytochrome b-245 alpha chain)
- DLK1 (delta like non-canonical Notch ligand 1)
- DNAJB1 (DnaJ heat shock protein family (Hsp40) member B1)
- GPATCH8 (G-patch domain containing 8)
- GPX2 (glutathione peroxidase 2)
- HMOX1 (heme oxygenase 1)
- HSPA1A (heat shock protein family A (Hsp70) member 1A)
- HSPA6 (heat shock protein family A (Hsp70) member 6)
- HSPH1 (heat shock protein family H (Hsp110) member 1)
- HTATIP2 (HIV-1 Tat interactive protein 2)
- IGHD (immunoglobulin heavy constant delta)
- IGHM (immunoglobulin heavy constant mu)
- IGKV1-5 (immunoglobulin kappa variable 1-5)
- KRT7 (keratin 7)
- MAL (mal, T cell differentiation protein (MAL blood group))
- NNMT (nicotinamide N-methyltransferase)
- PPP1R3C (protein phosphatase 1 regulatory subunit 3C)
- S100P (S100 calcium binding protein P)
- SPINK1 (serine peptidase inhibitor Kazal type 1)
- SPOCK2 (SPARC (osteonectin), cwcv and kazal like domains proteoglycan 2)
- SRGN (serglycin)
- TSPYL5 (TSPY like 5)

Down-regulated or lower (29):
PRKD3, ATP2B4, LRRC17, LGALS3, NCAM1, DNAJA3, PSPH, APOE, ASS1, DUSP6, CD36, NRN1, IER3, IARS2, PDGFC, PTN, AMIGO2, EGR3, IER2, YES1, TIPARP, PXDN, TLE1, CCND2, ASPN,
ENPP1, GNAI1, WT1, GULP1
